Silenced gene: EIF1
Species: Homo sapiens
Database: CM4AI KOLF21J CRISPRi Gene Perturbation Atlas, Harmonizome

Up-regulated genes (298):
AADACL4, AANAT, ABCB4, ABCC9, ABL2, ABLIM3, ACE2, ACKR3, ADAM29, ADAM8, ADGRD2, ADGRG3, ADGRL4, ADH4, ADM, ADPRH, ADPRHL1, AGAP2, AKAP5, ALOX12, ALS2CL, ALX1, ALX4, APOBEC3F, AQP1,
ARGFX, ARHGAP21, ARHGEF9, ARMC12, ASAH2, ASTL, ATP13A5, ATP8A2, ATP8B4, AURKA, B3GNT9, BCAS1, BEGAIN, BIN2, BTBD16, BTBD19, C11orf91, C16orf78, CCDC17, CCL27, CCN5, CCR6, CD53, CD6, CDC27,
CDC42EP4, CEP19, CFAP47, CFAP65, CHRM4, CIROZ, CLDN2, CNIH1, COBL, COL15A1, COL19A1, COXFA4L2, CRIPTO, CSAG3, CTF1, CTTNBP2, CYP2C8, CYP2D6, CYTIP, DEFB106B, DHODH, DLK2, DLX3, DMRT1, DMRT2,
DNAH8, DND1, DOCK1, DRC7, EDN3, EPPIN, FADS6, FAM110D, FAM163A, FAM240B, FBXO10, FCGR2A, FCRL5, FCRLB, FETUB, FGF18, FLI1, FMO2, FUT4, FYB2, FZD9, GABRB1, GAD1, GAL3ST2, GALNTL5,
GALP, GDA, GDAP1, GDPD4, GFY, GGNBP2, GH2, GIT2, GJD3, GLT6D1, GMEB1, GOLGA6C, GPC3, GPR26, GPR37L1, GPRASP3, GPRC5B, GREM1, GRXCR1, H2BC12, H2BC8, H4C13, HAUS6, HBZ, HEPACAM,
HLA-DMB, HORMAD2, HPGD, HSPB6, ICAM2, ICAM5, IGFBP7, IGFL3, IL10RB, IL16, IL31RA, IL7R, IMPDH2, INHBC, ISLR2, KCNA5, KCND1, KCNH6, KCNU1, KDM6A, KIRREL2, KLF7, KLHL26, KRTDAP, LCP1,
LGALS12, LINC02798, LOC124903317, LOC124909439, LRRK2, LRRTM2, MADCAM1, MAGI3, MANSC4, MAPK11, MARCHF8, MATCAP1, MBOAT2, MDGA1, MEIS1, METTL14, MICOS10-NBL1, MKLN1, MRPL53, MYL11, MYO1A, MYO7A, NBDY, NCCRP1, NFATC4,
NIM1K, NKX1-2, NLRP10, NMRAL1, NPC2, NPFFR1, NR2F1, NR4A3, NUDT18, NWD1, NWD2, OIT3, OOSP3, OR2AT4, OR52P1, OR7D2, PAG1, PARP11, PARP3, PDE6G, PDZRN4, PEX11G, PFKFB1, PHAF1, PHF20L1,
PLA2G2C, PLGLB2, PLIN1, PLN, PPIH, PRDM1, PRH1-TAS2R14, PRKD1, PROP1, PRSS36, PRSS51, PRSS55, PSD2, PSORS1C2, PVALEF, QTRT1, RABEP2, RAD21L1, RAX, RBKS, RELN, RNF157, RNF222, RRAS2, RSBN1,
RXFP2, SCIMP, SCNN1D, SELPLG, SEMA3D, SERPINA12, SERPINB4, SERTM2, SFRP4, SH3KBP1, SIGLEC11, SIK1, SKIC3, SLC22A14, SLC25A23, SLC44A4, SLC47A2, SLC5A7, SMARCB1, SMN1, SOX30, SP100, SPDYE4, SPDYE6, SPINK13,
ST8SIA4, STING1, STMND1, SUPT20H, TAL2, TCTA, TEDC1, TEF, TINCR, TKTL1, TLCD2, TM6SF1, TMEM150B, TMEM184A, TMEM191C, TMEM236, TMEM94, TMIE, TMPRSS11E, TPPP2, TPPP3, TPX2, TRIM45, TRIM7, TRPM2,
TSNAXIP1, TSPAN12, TSPAN32, TSTD2, TTC22, UBE2G2, UBTF, USP12, VAX2, VIT, VPS29, VPS52, WWOX, ZBTB7B, ZDHHC11B, ZEB1, ZFAND6, ZGLP1, ZNF114, ZNF365, ZNF441, ZNF99, ZSWIM3
